Organism: Homo sapiens
Source: Enrichr library LINCS L1000 Chem Pert
Set type: genes differentially expressed after treatment with a drug or compound
Resource: https://clue.io/

Up-regulated or higher (5):
AASS CARMIL1 CAPZA2 EPS8L1 STUM

Down-regulated or lower (3):
CGREF1, DENR, FUBP1

Set: CPC014 HT29 6H-stock2s-79598-10.0
